# etomidate-2958

Organism: Homo sapiens
Source: Harmonizome dataset CMAP Signatures of Differentially Expressed Genes for Small Molecules
Set type: small molecule perturbation
Association: gene-small molecule associations by differential expression of gene following small molecule perturbation
Measurement: gene expression by microarray

Increased expression (99):
A4GNT, ADRA1B, AGGF1, ARID4B, ATP10A, ATP1B1, ATP2B4, AXIN1, BAZ1B, BTN3A1, CAMKK2, CCDC106, CD47, CDC42BPA, CDIP1, CDK5R1, CELP, CNPY4, CRAT, CREM, CYP3A5, DAB2, DCAF13, DEPDC5, DEPTOR,
DGCR8, DHRS7, DOHH, ENTPD7, FHOD1, FRMD4A, GLI3, GRSF1, HMGN5, HOMER3, HROB, HYAL2, ICAM1, IDS, KCNAB2, LILRB3, LSM4, MIR22HG, MMP3, MR1, MRPL20, MTA1, MUC3B, NEK1, NOL3,
NR2C1, OR7E156P, OSBPL3, PACC1, PADI2, PALLD, PCDHGA10, PDE4DIP, PDLIM2, PIGL, PLPBP, PLXNA1, POU5F1B, POU6F1, PRL, PTCRA, PTGER3, PYGB, RAB11FIP5, RAB6A, RABEP2, RANBP17, RASA3, RASGRP2, RBFOX2,
RHBDF2, SH2D3A, SLC67A1-AS, SLC7A1, SLIT1, SMG7, SOCS2, SPTAN1, STAT2, SULT2B1, SV2B, SZT2, TAT, TCN1, THBS1, TNFRSF12A, TRAM2, TRAPPC14, UBR4, VPS33A, YY1, ZBTB22, ZFPL1, ZNF337

Decreased expression (98):
FAM184A TMEM115 RCBTB2 LRRK1 PLA2G12A KLF2 CNPY3 LRCH1 CLGN SIRT2 STXBP1 PPP3R1 TERT YEATS4 POMZP3 HERC3 ETV4 EGR3 ZSCAN5A ZNF250 SLC25A24 SLC4A2 SCML2 SLC9A8 TLR6
MARCKSL1 FNBP1L GEM F3 FAM50B ITPKB ZNF862 MAP3K11 TUBA3C IFIT2 DNAAF2 APPL2 TNFSF9 GBF1 CISH TMEM53 PARP16 MKNK2 ADGRE2 RTL8C BCL2L2 PITPNM1 BTBD3 IFT81 FBXL15
KCNK5 NOL6 DNASE1L1 LOC100127972 ZC4H2 TRIM5 HP TMEM187 YIPF3 PPDPF CDKN1A NAGPA HLA-DMA JUP ASAP1-IT1 IFI6 UPK3A SMYD5 ZNF16 FHL3 PLCB4 TEP1 MAP1S ZNF667 STON1
TRIM36 RHBDF1 ABHD4 GAMT NPIPB15 IRF2 MAP3K8 MLYCD C6orf47 ARG1 SLC20A2 NSD1 HSPA1L UNKL SCAI EMSY RGS13 CEP97 CX3CR1 DNAL4 FAM53B RPS17P5 RPL23AP7
